GSE216273,GSE216292 14 V 8 PALBOCICLIB HUMAN
Homo sapiens, Enrichr library RummaGEO DrugPerturbations 2025

Study: GSE216273, GSE216292
Set type: genes differentially expressed after treatment with a drug or compound
Resource: https://rummageo.com/

Up-regulated or higher (1325):
ABAT, ABCA2, ABCA7, ABCC10, ABCC9, ABHD16A, ABR, ACAD10, ACADS, ACBD4, ACD, ACE, ACOT8, ACOX1, ACOX3, ACOXL, ACP6, ACSF2, ACSM4, ACSS2, ACTR10, ACTR2, ADAMTS13, ADAMTS2, ADAMTS7,
ADAMTS9, ADCY5, ADCY6, ADGRB1, ADM2, ADSS1, AGAP2, AGPAT4, AGRN, AHCYL2, AHNAK2, AKIRIN1, ALCAM, ALDH2, ALDH4A1, ALG12, ALS2CL, AMER1, AMPD2, ANGPTL4, ANKDD1A, ANKRD34A, ANKRD42, ANKS1A, ANKZF1,
ANO10, ANXA4, AP1B1, AP1G2, AP2A2, AP2B1, AP5Z1, APBA1, APOBEC3F, APPBP2, AQP5, AQP6, ARAP1, ARAP3, ARC, AREL1, ARF3, ARFGAP1, ARFIP2, ARHGAP1, ARHGAP27, ARHGAP39, ARHGEF17, ARHGEF28, ARHGEF7,
ARID3A, ARL14EP, ARL6, ARL8A, ARMC9, ARMCX1, ARMCX2, ARMCX3, ARPC2, ARRB1, ARRDC1, ARRDC4, ARSA, ARSD, ARVCF, ASAH1, ASB1, ASB6, ASB7, ASIC1, ASMTL, ASPHD1, ASPNAT, ASTN1, ATCAY,
ATF6, ATG13, ATG16L2, ATG2A, ATOSA, ATOSB, ATP13A1, ATP1A3, ATP2C1, ATP6AP1, ATP6V0A1, ATP6V1A, ATP6V1G1, ATP6V1G2, ATP6V1H, ATP7A, ATP9A, ATRN, ATRX, B3GNT2, B4GALNT4, B4GAT1, BAG6, BAIAP3, BBLN,
BBOF1, BBS1, BBS12, BBS9, BCAS3, BCKDHA, BCL2L13, BCORL1, BECN1, BET1L, BEX2, BEX4, BLCAP, BOK, BORCS6, BORCS7, BRD3OS, BRK1, BRSK1, BSDC1, BTBD9, BTG1, BTG2, BTN3A1, BTRC,
BUB1B-PAK6, C11orf68, C12orf76, C14orf132, C19orf12, C1orf50, C1RL, C22orf23, C2orf81, C3orf62, C4B, C4orf50, C6orf89, CACNA1B, CACNG7, CACNG8, CADPS, CALCOCO1, CALY, CAMSAP3, CAMTA2, CAPN1, CAPNS1, CARMIL3, CASKIN1,
CASP9, CATSPERG, CC2D2A, CCDC146, CCDC174, CCDC183, CCDC184, CCDC188, CCDC24, CCDC25, CCDC27, CCDC32, CCDC40, CCDC78, CCDC9B, CCND1, CCNDBP1, CCNL2, CD200, CD46, CD7, CDC16, CDH15, CDK20, CDON,
CDS2, CELF3, CELSR3, CERCAM, CERS4, CERS6, CERT1, CES2, CETN2, CFAP263, CFAP65, CFAP69, CGREF1, CHMP1B, CHMP6, CHORDC1, CHPF, CHPF2, CHRNA3, CHRNB1, CHRNB2, CHST11, CHST12, CHURC1, CIAO1,
CIBAR2, CILP2, CLBA1, CLCN6, CLCN7, CLCNKA, CLDN12, CLIP3, CLK3, CLSTN1, CLSTN3, COG3, COL16A1, COL26A1, COL6A1, COPA, COPB2, COPG1, COQ10B, CORO7-PAM16, COX15, CPLX1, CPNE3, CPT1C, CREBRF,
CREG1, CRELD1, CRELD2, CRMP1, CRNKL1, CRTC1, CRY2, CRYBB2, CSAG3, CSNK1D, CSNK1E, CTIF, CTNNA2, CTR9, CTSF, CTTN, CTTNBP2NL, CUL7, CUL9, CX3CR1, CYB561, CYB5D1, CYB5R1, CYBA, CYFIP1,
CYGB, CYP4V2, DALRD3, DBH, DBNL, DBT, DCAF11, DCAF4, DCAF7, DCAF8, DCTN5, DDC, DDIT4, DDX25, DDX49, DEGS2, DENND3, DENND6B, DGKA, DGKQ, DHDDS, DHRS1, DISP2, DKK3, DLGAP3,
DLL3, DMTN, DNAAF3, DNAAF9, DNAJB5, DNAJB9, DNAJC16, DNAJC18, DNAJC4, DNAL1, DNAL4, DNASE1L1, DNMT3A, DNPEP, DOC2B, DOCK6, DOK7, DPCD, DPH3, DPP3, DPYSL4, DRC9, DTNA, DTX3, DUSP3,
DUSP8, DYRK1B, EAF1, EEF1A2, EEF1AKMT3, EEF2, EFNA3, EFNB3, EGFL7, EHD1, EIF2D, ELAVL3, ELAVL4, ELP2, EME2, EML2, ENDOV, ENGASE, ENTREP3, EPB41L1, EPB41L5, EPHX2, EPN2, EPX, ERCC2,
ERGIC1, ERLEC1, ERN1, ETFRF1, ETNK2, EVI5L, EXD2, EXD3, EXOC1, EXOC3, EXOC3L1, EXOC4, EXOC7, EXTL1, FAAP100, FAIM2, FAM110A, FAM117A, FAM117B, FAM120B, FAM161B, FAM174A, FAM219B, FAM228B, FAM32A,
FAM8A1, FBH1, FBLL1, FBXL16, FBXL17, FBXL20, FBXO10, FBXO2, FBXO27, FBXO38, FBXO41, FBXO44, FBXW11, FBXW9, FCHSD1, FCSK, FEZ2, FGF11, FIG4, FIGNL2, FKBP10, FKBP14, FKBP1A, FLCN, FN3K,
FNDC11, FRRS1L, FRS3, FSTL5, FUOM, FYCO1, FYRD1, FYTTD1, G6PC3, GAA, GAB2, GABARAPL1, GABRA3, GAL3ST3, GALC, GALNS, GALR3, GALT, GARNL3, GATA2, GATD3, GBA2, GBGT1, GCC1, GDAP1L1,
GDF11, GDI1, GDPD1, GFM2, GFUS, GGA1, GGT7, GHDC, GIPC1, GIPR, GLDC, GLG1, GLI4, GLT8D1, GMIP, GMPR2, GNG2, GNG7, GOLGA2, GP2, GPC2, GPR107, GPR108, GPR153, GPR155,
GPR162, GPR173, GPRC5C, GPRIN1, GPSM1, GRAMD1A, GRAMD4, GRB2, GREB1, GRHPR, GRIK5, GRIN2D, GRINA, GRIP2, GRIPAP1, GRK5, GRN, GSTK1, GSTM2, GTF2H3, GTF2IRD2B, GUCA1ANB-GUCA1A, GYS1, H2AC25, H2BC12,
HAGH, HARS1, HBP1, HDAC10, HEATR5A, HELZ2, HERPUD1, HID1, HIF1A, HIF3A, HIP1R, HLA-A, HMGCL, HOMEZ, HPCAL4, HPS1, HS6ST1, HSD11B1L, HSD17B14, HSPA5, HYOU1, ICAM2, ICAM5, IDH3G, IDNK,
IDS, IDUA, IFNGR1, IFT140, IFT70A, IGBP1, INO80B, INPP5J, INSRR, INTS1, IP6K2, IPO13, IQSEC3, ITFG1, ITIH2, ITPKC, IVD, JAK3, JAKMIP3, JPH3, JPH4, JUP, KATNIP, KCNAB2, KCND1,
KCNH6, KCNJ8, KCNJ9, KCNN1, KCNQ2, KCNT2, KCTD10, KCTD11, KCTD13, KDM4A, KDM4B, KDM5B, KDM5C, KDM6B, KDM7A, KHNYN, KIAA0319L, KIAA1191, KIAA1328, KIF3B, KIF3C, KIF5A, KIFAP3, KLC4, KLF13,
KLF2, KLF7, KLF9, KLHDC10, KLHDC8B, KLHL28, KLHL7, KLHL9, KNDC1, KRABD5, KSR1, L1CAM, LAMA5, LAMTOR3, LCA5, LDOC1, LEPROT, LGALS3BP, LGALS8, LHPP, LINGO2, LLGL2, LMBR1L, LMBRD1, LMF1,
LMNB2, LMTK1, LMTK3, LPCAT2, LRRC24, LRRC41, LRRC4B, LRRC56, LRRC8D, LRRN2, LRSAM1, LTK, LYPLA2, LZTFL1, LZTR1, LZTS3, MADD, MAFF, MAGEA12, MAGED2, MAGEH1, MAN1A2, MAN1B1, MAN2B1, MAP1LC3B,
MAP3K1, MAP3K10, MAP3K12, MAP6, MAP7, MAPK11, MAPK15, MAPK8IP3, MAPRE3, MAPT, MARCHF2, MARK4, MARVELD1, MAST3, MATCAP1, MAVS, MAX, MBTPS1, MCF2L, MCRIP2, MEAK7, MEF2D, MEGF6, MEGF8, MEIS3,
MFAP3, MFSD11, MGRN1, MICAL1, MIEF2, MIGA1, MINDY1, MINDY3, MIURF, MKNK2, MKRN1, MLLT11, MMP2, MMP24OS, MMP28, MNMIP1, MOAP1, MOB3C, MOGS, MON1B, MORN4, MOSPD3, MPND, MPP2, MPV17L2,
MSANTD4, MTHFR, MTMR14, MTMR3, MTURN, MVP, MXD1, MXD4, MXI1, MXRA7, MXRA8, MYADM, MYBBP1A, MYCBP2, MYCL, MYL5, MYO15B, MYO18A, MYO1D, MZF1, NACAD, NADSYN1, NAP1L5, NAT14, NAT16,
NATD1, NBR1, NCAN, NCBP2, NCBP2AS2, NCDN, NCKAP5L, NCSTN, NDFIP1, NDRG4, NECAP1, NECAP2, NEU3, NEU4, NFASC, NHERF2, NIPAL3, NIPSNAP1, NISCH, NKAPD1, NKIRAS2, NLGN2, NLGN3, NLRX1, NME3,
NME7, NMNAT1, NOL3, NOL4L, NOMO1, NOMO2, NOMO3, NOVA2, NPDC1, NR4A3, NRBP2, NRXN1, NSDHL, NSMF, NT5C1A, NTRK1, NUCB1, NUDT14, NYAP1, NYNRIN, OAZ3, OBSCN, OBSL1, OCRL, OPRL1,
OPTN, ORAI3, OS9, OSBP, OSBPL2, OSBPL7, OSCP1, OTUD5, OTUD7A, P2RX6, PAAF1, PACC1, PALM, PAQR6, PBXIP1, PCBP4, PCDH1, PCDHA4, PCDHB10, PCDHB14, PCDHB3, PCDHB6, PCDHB9, PCDHGA7, PCDHGC3,
PCED1A, PCMTD2, PCNX2, PCSK1N, PDCD11, PDCD4, PDCD6, PDE11A, PDE6B, PDK2, PDLIM2, PDXDC1, PER1, PEX11B, PEX16, PEX26, PEX5, PFDN6, PFKM, PGAM2, PGLS, PGPEP1, PHF23, PHLDB1, PHLDB3,
PHOX2A, PHYHIP, PHYKPL, PI4K2A, PIEZO1, PIGM, PIGQ, PIK3C3, PIK3IP1, PIK3R2, PINK1, PIP4K2C, PIP5K1C, PKMYT1, PKP3, PLA2G6, PLCB2, PLCB4, PLCD4, PLCXD2, PLD2, PLD3, PLEKHA6, PLEKHG5, PLEKHM1,
PLEKHM3, PLPP6, PLPPR2, PLPPR3, PLPPR5, PLSCR3, PLTP, PLXNA3, PLXNB3, PMPCA, PNCK, PNMA3, PNMA8A, PNMA8B, PNMA8C, PNPLA7, PNRC1, POFUT2, POLL, POLR3A, POLR3D, POLR3GL, POMGNT1, POMT1, PPCS,
PPFIA3, PPFIBP2, PPIB, PPL, PPM1N, PPOX, PPP1R11, PPP1R13B, PPP1R15A, PPP1R16B, PPP2R5B, PPP6R2, PRAF2, PREPL, PRKAB2, PRKAR1B, PRKCG, PRKCZ, PRKD2, PRLHR, PROB1, PRRT3, PSEN1, PSEN2, PSENEN,
PSMF1, PTK2B, PTPN1, PTPRH, PTPRN2, PTTG1IP, PWWP2B, PYCR1, QARS1, QDPR, RAB10, RAB2B, RAB39B, RAB3A, RAB3D, RAB40B, RAB5A, RAB5B, RAB5C, RAB6B, RAB7A, RABAC1, RABGAP1, RALB, RALGDS,
RAMAC, RAP1GAP2, RARA, RARS2, RASGRP2, RB1CC1, RBCK1, RBKS, RBM5, REC8, RECQL5, REEP6, RELL2, RET, RFNG, RFX5, RGS11, RGS16, RHBDD2, RHBDF2, RHOB, RHOF, RHOQ, RHPN1, RIBC1,
RIMBP2, RIOK3, RNASEH2A, RNASET2, RND2, RNF103-CHMP3, RNF11, RNF112, RNF123, RNF13, RNF215, RNF31, RNF41, ROGDI, RPL17-C18orf32, RPS6KA2, RPS6KL1, RSF1, RSPH1, RSPH3, RSPH4A, RTKN, RTL8C, RTN1, RTN2,
RUNDC1, RUNDC3A, RUSC2, RUSF1, RWDD2B, SALL2, SAMD10, SARAF, SARDH, SAT2, SBK1, SCAF1, SCAMP5, SCG3, SCG5, SCGB1D1, SCRN2, SCRN3, SCRT1, SCUBE1, SEC23B, SEC24C, SEC61A1, SEMA3G, SEMA4F,
SEMA4G, SEMA6C, SERAC1, SERINC1, SERINC2, SERTAD3, SESN3, SEZ6L2, SFXN3, SGSH, SGSM1, SGSM2, SGTB, SH3BGRL, SH3BGRL2, SH3BP5, SHANK3, SHC1, SHF, SIDT2, SIL1, SIN3B, SIRT2, SKIC2, SLC12A5,
SLC12A9, SLC18A1, SLC22A31, SLC25A23, SLC25A30, SLC25A38, SLC25A44, SLC26A1, SLC26A11, SLC27A1, SLC29A3, SLC2A6, SLC30A1, SLC31A2, SLC33A1, SLC33A2, SLC35A2, SLC35C1, SLC35D2, SLC35D4, SLC35E1, SLC36A1, SLC38A10, SLC38A7, SLC39A13,
SLC43A2, SLC45A1, SLC45A4, SLC4A3, SLC50A1, SLC67A1, SLC67A2, SLC6A2, SLC8A2, SLC8A3, SLC9A7, SLIT3, SLPI, SMIM1, SMIM10L2B, SMIM18, SMIM29, SMPD1, SNAI3, SND1, SNX12, SNX32, SNX33, SOX12, SOX4,
SPAG4, SPATA17, SPATA2, SPATA2L, SPEG, SPIN3, SPRED3, SPRY3, SPTBN4, SRCIN1, SRRM3, SRRM4, SRSF8, SSR4, ST3GAL2, ST6GALNAC4, STAMBP, STAP2, STAT2, STAT3, STBD1, STEAP3, STK32C, STK36, STMN2,
STRA6, STRIP1, STX12, STX1A, STX4, STX5, STX6, STXBP5, SULT4A1, SUOX, SWT1, SYBU, SYCP2, SYMPK, SYN1, SYNGR1, SYNGR2, SYNGR3, SYNJ2BP, SYNPR, SYP, SYS1, SYT1, SYT12, SYT17,
SYT3, SYT5, SYTL1, SYTL3, SYVN1, TAC4, TAF13, TAMALIN, TAX1BP1, TBC1D17, TBC1D22A, TBC1D25, TBC1D9B, TBCK, TCAF1, TCEAL4, TCF25, TCP11L2, TCTA, TDRKH, TECPR1, TECPR2, TEP1, TERF2IP, TESMIN,
THAP8, THBS3, TICAM1, TIMM10B, TKFC, TLCD2, TLCD3B, TLE2, TLE6, TM2D1, TM7SF2, TM9SF2, TMC6, TMED3, TMED4, TMEM102, TMEM115, TMEM120A, TMEM130, TMEM132A, TMEM134, TMEM150A, TMEM151A, TMEM167A, TMEM169,
TMEM179B, TMEM192, TMEM198, TMEM205, TMEM230, TMEM25, TMEM38A, TMEM43, TMEM50B, TMEM53, TMEM59L, TMEM63B, TMEM63C, TMEM74B, TMEM86A, TMEM88, TMEM8B, TMEM94, TMEM9B, TNFAIP1, TNFRSF25, TNFSF4, TNS1, TOB1, TOLLIP,
TOM1, TOM1L2, TOX4, TP53INP1, TPCN1, TPD52L2, TPRG1L, TRAPPC12, TRAPPC2, TRAPPC6A, TRAPPC9, TRIM46, TRIM62, TRIM73, TRIOBP, TRO, TRPM4, TRPT1, TRUB2, TSC2, TSC22D1, TSC22D3, TSC22D4, TSG101, TSKU,
TSPAN17, TSPAN18, TSPAN7, TSPAN9, TSPO, TSPYL1, TSPYL2, TSPYL4, TTC3, TTLL11, TTLL3, TUBA1A, TUBB3, TUBB4A, TUFT1, TUSC2, TVP23B, TWNK, TYW2, UBE2H, UBE2L6, UBE2Q1, UBE2QL1, UBFD1, UBLCP1,
UCN, UFM1, UNC119, UNC13B, UNC13D, UNC5B, UNC93B1, UPRT, UQCC1, USB1, USO1, USP19, USP20, USP35, VASP, VAT1, VDAC2, VEGFA, VGLL4, VIPAS39, VLDLR, VMA22, VMAC, VPS11, VPS33B,
VPS37D, VPS39, VPS41, VPS4B, VPS50, VPS53, VPS9D1, VSTM2L, WARS1, WASHC2A, WBP1, WBP1L, WBP2, WDR11, WDR13, WDR19, WDR26, WDR31, WDR37, WDR45, WDR47, WDR59, WDR5B, WDR6, WDR70,
WDR86, WFS1, WIPI1, WNK4, WNT6, XBP1, XKR7, YIF1A, YIPF1, YIPF2, YIPF3, YIPF4, YPEL5, YWHAG, ZBED1, ZBTB46, ZBTB9, ZDHHC11B, ZDHHC24, ZDHHC8, ZDHHC9, ZER1, ZFAND3, ZFHX2, ZFP92,
ZFTA, ZFTRAF1, ZFYVE1, ZIM3, ZKSCAN1, ZKSCAN5, ZKSCAN7, ZMYM2, ZNF134, ZNF157, ZNF160, ZNF181, ZNF185, ZNF233, ZNF276, ZNF277, ZNF283, ZNF320, ZNF324, ZNF329, ZNF420, ZNF425, ZNF471, ZNF490, ZNF512,
ZNF512B, ZNF528, ZNF556, ZNF558, ZNF561, ZNF621, ZNF629, ZNF655, ZNF697, ZNF71, ZNF763, ZNF776, ZNF778, ZNF780A, ZNF791, ZNF792, ZNF793, ZNF81, ZNF862, ZPR1, ZSCAN18, ZSCAN30, ZSWIM4, ZSWIM8, ZUP1

Down-regulated or lower (800):
PKNOX1 CABYR FRG2 CDCA7 FANCG UNC119B TTF2 BUD13 MMP12 SDC1 MNS1 UPF1 LAMA1 PRPF38B UHRF1 GPD2 TACC1 MMS22L CKAP5 KIFC1 MYO19 UBE2C CSTF2T SMARCA5 RMI2
KIF18B MYH10 MSH2 NDNF DDX39A ZWINT LSM14A SPIDR DONSON ZNF285 PTGES3 CPAP USP39 RFC2 DARS2 SFMBT1 CDKN3 LMF2 ITGA4 TUBA1B DHTKD1 CCNF OXCT1 YWHAQ CEP192
ZNF367 JADE1 E2F1 CCDC150 TMX1 PM20D2 NSMCE4A HNRNPU UCK1 ITPRIPL1 FUBP1 CIP2A GABRQ ARHGEF26 SMCO4 CEP41 GLI2 KNSTRN TCF19 JPT2 LRR1 KNTC1 INAVA RRM2 ZYG11A
GINS3 RECQL4 MAP3K20 GJD3 CHAF1B RACGAP1 TUBB IPO9 IPO5 DAPK1 PPP1CC VKORC1L1 CDKN1B GRK6 MAP3K4 DYNLT2B PRIM2 RPP30 USP37 C5 SUV39H1 ASPM FEN1 PARP2 DTL
TP73 SRSF10 CEP152 MAD2L2 CENPA PTTG1 TCF7 RAD21 EXOSC10 NASP GGH NUP160 HNRNPA3 BUB1 EPS8 ETS1 HMGXB4 HACD3 MCM4 TMSB15B PCLAF SPAG5 ECT2 BORA SEPTIN11
CDCA7L BRCA1 DHFR C21orf58 ANP32E GUCY1B1 NEURL1B MAD2L1 ANKRD18B SUZ12 NRARP DDIAS RNPS1 CENPN RHNO1 GUCY1A2 NUP153 RAD51 CUL1 HNRNPL MGME1 MZT1 HMMR NUF2 TENT4A
PMEPA1 CENPM PSRC1 TAF1B STK39 TOPBP1 INPP5F RUMY1 AURKA EXO1 SPC24 NDC1 AEN PHLDB2 MCMBP CCDC34 DTYMK KIF14 SPA17 TPX2 ANP32B NCAPG2 HNRNPH3 MYB KIF4A
VAV3 RMI1 MACROH2A1 TUBGCP3 GK NEK2 RAD54L NUDT4 FOXM1 XRCC2 SVIP KITLG H1-10 DNMT3B SIVA1 HMGB1 MND1 NOP56 TARDBP MYO10 HIP1 RFWD3 LBR ARL6IP1 RNF26
ARHGAP10 PDS5B GINS2 RUMY2 DBF4 GUSB RNF157 H3C7 CEP63 TNFAIP8 PHF10 RFC4 FARSB SOAT1 SPIN4 RHBDL3 SMC1A NCAPH CEP57L1 KPNA2 H2AX LMO7 LMNB1 CBX1 BARD1
NEDD1 ARL6IP6 PHGDH PPP2CA MRE11 NRF1 REXO5 UNG DHRS13 RBBP7 CEP55 ERBIN SEZ6 ZNF100 SENP1 HNRNPUL1 POLD1 KHSRP GNB4 NR3C1 ERLIN1 E2F8 LMCD1 MFHAS1 CNTRL
SMG9 TMEM109 HMGN2 MCUB DNAJC9 PAXX NEMP1 POLD3 CENPF NHLRC2 PBK RHEB ZNF90 ATAD2 THAP7 POLE2 RTKN2 KMT5A CTNNAL1 EXOSC9 APAF1 CHDH VSNL1 PSMC3IP FKBP5
PXMP2 TFDP1 TAF6 ZNF695 PSAT1 ARHGAP11A ELF4 FANCE POLK HMGB2 DCP2 DAZAP1 TROAP KCTD3 TPM4 PKP4 CDCA8 DUT CNKSR3 IPO11 GMNN SACK1D SS18 NUCKS1 CDCA4
TRA2B NCAPD3 TBC1D31 KIF21B CKS1B RBL1 SNX5 DYNC2I2 BLM BUB1B DEPDC1 PIF1 TRIP10 STIL NUP54 CDCA2 SNRPA CEP85 SLC25A40 RAI14 KIF22 HIRIP3 TCF7L1 RRAD IVNS1ABP
BIRC5 CCNE2 DDX23 SMAD1 VRK1 ARHGAP19 TYMS CSE1L GINS4 PPY CDC20 WDHD1 PSIP1 POGLUT3 PARP1 FZD1 FANCA PCNA CDCA5 POLR1B IQCC SERBP1 PALMD NT5DC4 SFPQ
PRC1 ADCY8 SPPL2A NUP155 MAPK9 ZNF184 HNRNPA0 SGO2 SUPT16H FBXO5 ZNF566 STMN1 SMC4 CDC6 XKR5 SLC20A1 TMTC1 VOPP1 ING1 KNL1 ERVMER34-1 NUP62CL NANOS2 COPS3 HJURP
GPSM2 PKN3 CDC25C BUB3 MASTL CARHSP1 MCM10 SLC1A5 MANEA TEAD4 CNTROB RDX SNRPB KIF23 TMEM237 DPY19L1 FAF1 BRI3BP KBTBD7 XRCC3 SLITRK5 PTPRD CDCA3 TRIM28 MYLK2
HAUS8 GEN1 SEPTIN7 RBM14-RBM4 SLBP MDC1 RNF138 METTL4 MBNL1 MCM5 CBX5 SPDL1 LRRCC1 RNASEH2A SEPHS1 CADM3 USP1 DDX11 EZH2 KIF11 POGZ ARHGEF10 HP1BP3 SAE1 NAA50
CNOT9 CTSV ADI1 SIRPA KCTD9 TUBB4B PRKD3 POLA2 POLR1A IDH2 SMYD2 API5 AP1S2 LUC7L2 FAM107B HNRNPF ESCO2 NUP50 POLA1 NCAPD2 RGS12 DNMT1 KCNK5 AURKB SPC25
NRM BRD1 CCDC15 ITPRIP STK24 B4GALT6 SEMA5A ARHGEF39 H2AZ2 GABPB1 TMEM106C CALM3 MBNL3 FLT4 GXYLT1 CTDSPL2 STARD7 MBOAT1 C1QTNF2 G2E3 CBX3 RTTN MKI67 TK1 ATOH8
SESTD1 PIMREG FBLN7 CDK1 CENPK NUDT21 NR2F1 CEP135 HAUS5 NUP62 TTK PRR11 MCM3 TAF5 NETO2 SLC25A15 HAUS1 TTI1 ATL2 TCOF1 DSCC1 CAND1 TMEM116 CKAP2L CCNB2
WDR76 SCMH1 CEP70 CDC25A POLE3 MCM8 ZNF736 BAIAP2L1 NEIL3 NUP210 IMPDH1 E2F7 C9orf40 SCARA3 NCAPH2 RBMX FUT9 TUBGCP4 ERLN EML1 HELLS CDC7 CDK14 TANK HERC5
HADH RNF168 TBX18 FANCB CASP2 ZMYND8 MIS18BP1 CPSF4 UBE2E3 GNPNAT1 SKA3 HAUS4 PHIP HAT1 WDR62 EFS PUM2 SCLT1 FARP1 MCM6 STAG2 MXD3 ANGPT2 E2F2 KIF18A
NRGN TBC1D1 PRIM1 PMAIP1 ORC6 SEPTIN10 XPO1 CDT1 KIF15 ZGRF1 KPNB1 SWAP70 MAT2B DENND5A ANXA5 CHEK1 CENPH LRRC20 DCK ZDHHC13 RUMY4 NUDT15 FANCD2 CHN1 HNRNPA2B1
RBBP4 CACHD1 NCAPG SAPCD2 CTCF DSN1 ELOVL5 CCNB1 GMPS DLGAP5 H2AZ1 CDC25B ELMO1 S100PBP ENOSF1 LRIG1 IQGAP3 TOP3A CCNA2 ARPIN-AP3S2 B3GAT1 HASPIN LDLR DNA2 HMGB3
NEMP2 CYREN KANK2 ZC3H4 TMPO ILF3 TIMELESS SRR CHPT1 CLMP EXOSC8 MPG INCENP DAND5 NSD2 SGO1 RAB33B CPNE2 CLSPN SRSF1 DBF4B APOLD1 CMC2 DEK BAZ1B
HMGN1 FIGNL1 CHRAC1 SLC36A4 CENPE MYBL1 GAS2L3 SHMT1 FANCL PHF19 CENPO LIN54 UBE2T MCM7 NMU DRC8 BDH1 RAVER1 CHAF1A RORB SKA2 RFC5 ACTL6A GOLM1 TNFRSF11A
ETV1 CDC45 FAR1 BTG3 BLMH DHDDS MLH1 RAD51AP1 PSMD11 MYBL2 MSH6 QKI SMC3 HNRNPR PLK1 HNRNPDL CKAP2 PHTF2 RRM1 SPSB4 MTHFD1 NUP205 CCM2L SRGAP2 CLN6
DCLRE1B TACC3 CDK5RAP2 KIF20B ATAD5 SLC19A1 CBX2 UXT CASP8AP2 TUBG1 SLC1A4 HNRNPD FANCI HACD2 RNASEH2B PBX3 DEPDC1B MTHFD2 SUN2 MPHOSPH9 DHX9 GAREM2 GTPBP1 RANBP1 SIPA1L2
ASF1B NUP188 DHX15 DPYSL5 UBR7 LMNB2 LONP1 PPP5C DUSP16 PKMYT1 DIAPH3 RUMY3 DIAPH1 NFATC3 ELOVL2 KLHL8 ARL4A PAXIP1 NAB1 NNT HSD17B11 FANCC PDE7A GLO1 B3GNT5
FIRRM FAM135A SKA1 LYPD6 UBL4A BRIP1 FN3KRP BRCA2 CDKAL1 PRPS2 KIF24 CENPU HUNK C4orf46 EIF4EBP2 PDLIM1 FUS TICRR CDKN2C DENND2B FAM111B KISS1R PLK4 B3GLCT NPTX2
ANLN CDK2 HDGFL3 WEE1 CFAP20DC ESPL1 ASH2L CHEK2 IRX5 COBLL1 KIF20A GINS1 PTBP1 EEIG2 NUSAP1 ICMT CENPL SERTAD4 TEX15 ZNF331 NDC80 PABIR2 FOXN4 CENPI DCLRE1A
ERCC6L RBBP8 UBE2S SMPD4 SHCBP1 PNN MELK RAB8A SUV39H2 LHX2 POLE GLUL TEDC2 TOP2A ITGB3BP CNRIP1 ICA1L GTSE1 NDE1 EMP2 TONSL CNTLN CEP78 KIF2C STOX1
